Organism: Homo sapiens
Source: Harmonizome dataset DeepCoverMOA Drug Mechanisms of Action
Set type: drug perturbation
Association: gene-small molecule associations by differential expression of gene following small molecule perturbation
Measurement: protein expression by mass spectrometry

High expression (100):
- FN1 (fibronectin 1)
- FGB (fibrinogen beta chain)
- PAH (phenylalanine hydroxylase)
- FGA (fibrinogen alpha chain)
- APOB (apolipoprotein B)
- NDFIP1 (Nedd4 family interacting protein 1)
- ZBTB7A (zinc finger and BTB domain containing 7A)
- TMEM59 (transmembrane protein 59)
- IFRD1 (interferon related developmental regulator 1)
- RNF149 (ring finger protein 149)
- BPNT2 (3'(2'), 5'-bisphosphate nucleotidase 2)
- AREG (amphiregulin)
- GINM1 (glycosylated integral membrane protein 1)
- NCOA4 (nuclear receptor coactivator 4)
- HGFAC (HGF activator)
- COL14A1 (collagen type XIV alpha 1 chain)
- LAPTM4A (lysosomal protein transmembrane 4 alpha)
- ITM2B (integral membrane protein 2B)
- DUSP4 (dual specificity phosphatase 4)
- MROH6 (maestro heat like repeat family member 6)
- CLK1 (CDC like kinase 1)
- ITM2C (integral membrane protein 2C)
- TAX1BP1 (Tax1 binding protein 1)
- ZNF675 (zinc finger protein 675)
- SOCS2 (suppressor of cytokine signaling 2)
- TNFRSF10D (TNF receptor superfamily member 10d)
- NBR1 (NBR1 autophagy cargo receptor)
- PRNP (prion protein (Kanno blood group))
- APLP2 (amyloid beta precursor like protein 2)
- UPP1 (uridine phosphorylase 1)
- ZNF263 (zinc finger protein 263)
- LTBR (lymphotoxin beta receptor)
- FTH1 (ferritin heavy chain 1)
- MAP1LC3B2 (microtubule associated protein 1 light chain 3 beta 2)
- BMPR1A (bone morphogenetic protein receptor type 1A)
- SPINT2 (serine peptidase inhibitor, Kunitz type 2)
- BHLHA15 (basic helix-loop-helix family member a15)
- IFNGR1 (interferon gamma receptor 1)
- ZIC5 (Zic family zinc finger 5)
- TGFB1 (transforming growth factor beta 1)
- TNFRSF21 (TNF receptor superfamily member 21)
- STC2 (stanniocalcin 2)
- FICD (FIC domain protein adenylyltransferase)
- TLR3 (toll like receptor 3)
- CD274 (CD274 molecule)
- GAS6 (growth arrest specific 6)
- PACC1 (proton activated chloride channel 1)
- OSMR (oncostatin M receptor)
- PTPRF (protein tyrosine phosphatase receptor type F)
- HIVEP1 (HIVEP zinc finger 1)
- NFE2L2 (NFE2 like bZIP transcription factor 2)
- TGFB1I1 (transforming growth factor beta 1 induced transcript 1)
- SLC6A8 (solute carrier family 6 member 8)
- CDC14A (cell division cycle 14A)
- ZNF749 (zinc finger protein 749)
- B3GALNT1 (beta-1,3-N-acetylgalactosaminyltransferase 1 (Globoside blood group))
- TNFRSF12A (TNF receptor superfamily member 12A)
- RGN (regucalcin)
- NIBAN1 (niban apoptosis regulator 1)
- RP9 (RP9 pre-mRNA splicing factor)
- GJB3 (gap junction protein beta 3)
- KCNN4 (potassium calcium-activated channel subfamily N member 4)
- ARFRP1 (ARF related protein 1)
- ADGRG6 (adhesion G protein-coupled receptor G6)
- TSPAN4 (tetraspanin 4)
- AXL (AXL receptor tyrosine kinase)
- PLPP3 (phospholipid phosphatase 3)
- RWDD2A (RWD domain containing 2A)
- ENTPD6 (ectonucleoside triphosphate diphosphohydrolase 6)
- SLC31A1 (solute carrier family 31 member 1)
- SESN1 (sestrin 1)
- CLDND1 (claudin domain containing 1)
- SLC4A3 (solute carrier family 4 member 3)
- ENTPD7 (ectonucleoside triphosphate diphosphohydrolase 7)
- F5 (coagulation factor V)
- R3HCC1L (R3H domain and coiled-coil containing 1 like)
- ENTPD5 (ectonucleoside triphosphate diphosphohydrolase 5)
- RPS26 (ribosomal protein S26)
- CD63 (CD63 molecule)
- GTPBP2 (GTP binding protein 2)
- CYB5D2 (cytochrome b5 domain containing 2)
- SLC7A6 (solute carrier family 7 member 6)
- ZNF771 (zinc finger protein 771)
- CERK (ceramide kinase)
- CHTOP (chromatin target of PRMT1)
- TMEM185B (transmembrane protein 185B)
- EREG (epiregulin)
- ATXN2 (ataxin 2)
- GPBP1L1 (GC-rich promoter binding protein 1 like 1)
- STEAP1 (STEAP family member 1)
- TSPAN3 (tetraspanin 3)
- STAMBPL1 (STAM binding protein like 1)
- BRF2 (BRF2 general transcription factor IIIB subunit)
- IFRD2 (interferon related developmental regulator 2)
- SDC4 (syndecan 4)
- PTPRS (protein tyrosine phosphatase receptor type S)
- ACVR1B (activin A receptor type 1B)
- KHK (ketohexokinase)
- DGCR2 (DiGeorge syndrome critical region gene 2)
- CCDC170 (coiled-coil domain containing 170)

Low expression (96):
- PER2 (period circadian regulator 2)
- CYP24A1 (cytochrome P450 family 24 subfamily A member 1)
- PIP (prolactin induced protein)
- TACSTD2 (tumor associated calcium signal transducer 2)
- MYO3A (myosin IIIA)
- RHOBTB3 (Rho related BTB domain containing 3)
- ARID5B (AT-rich interaction domain 5B)
- DDAH2 (DDAH family member 2, ADMA-independent)
- HPS4 (HPS4 biogenesis of lysosomal organelles complex 3 subunit 2)
- CARHSP1 (calcium regulated heat stable protein 1)
- CDA (cytidine deaminase)
- JCAD (junctional cadherin 5 associated)
- B2M (beta-2-microglobulin)
- IKBKG (inhibitor of nuclear factor kappa B kinase regulatory subunit gamma)
- GLRX (glutaredoxin)
- CCS (copper chaperone for superoxide dismutase)
- SOD1 (superoxide dismutase 1)
- ANKRD40 (ankyrin repeat domain 40)
- ID1 (inhibitor of DNA binding 1)
- CHPF2 (chondroitin polymerizing factor 2)
- STMN2 (stathmin 2)
- PEX5 (peroxisomal biogenesis factor 5)
- CD2BP2 (CD2 cytoplasmic tail binding protein 2)
- TSC22D4 (TSC22 domain family member 4)
- MT1X (metallothionein 1X)
- DHRS3 (dehydrogenase/reductase 3)
- ADI1 (acireductone dioxygenase 1)
- PSAP (prosaposin)
- HSPB1 (heat shock protein family B (small) member 1)
- ATOX1 (antioxidant 1 copper chaperone)
- KLHL12 (kelch like family member 12)
- PBXIP1 (PBX homeobox interacting protein 1)
- BAG3 (BAG cochaperone 3)
- CSNK1A1L (casein kinase 1 alpha 1 like)
- GAS2L1 (growth arrest specific 2 like 1)
- UBXN7 (UBX domain protein 7)
- PIH1D1 (PIH1 domain containing 1)
- ISCA2 (iron-sulfur cluster assembly 2)
- IGBP1 (immunoglobulin binding protein 1)
- NES (nestin)
- NAGA (alpha-N-acetylgalactosaminidase)
- GM2A (ganglioside GM2 activator)
- PAIP2 (poly(A) binding protein interacting protein 2)
- GGT7 (gamma-glutamyltransferase 7)
- FDX1 (ferredoxin 1)
- PAQR7 (progestin and adipoQ receptor family member 7)
- REEP3 (receptor accessory protein 3)
- STMN1 (stathmin 1)
- SEZ6L2 (seizure related 6 homolog like 2)
- PGRMC1 (progesterone receptor membrane component 1)
- PRKCSH (PRKCSH beta subunit of glucosidase II)
- RFLNB (refilin B)
- FAM174A (family with sequence similarity 174 member A)
- SATB2 (SATB homeobox 2)
- NABP1 (nucleic acid binding protein 1)
- TPM2 (tropomyosin 2)
- FKBP7 (FKBP prolyl isomerase 7)
- PXN (paxillin)
- LSM1 (LSM1 homolog, mRNA degradation associated)
- LGALS1 (galectin 1)
- PHLDB3 (pleckstrin homology like domain family B member 3)
- RTL8C (retrotransposon Gag like 8C)
- UBE2J1 (ubiquitin conjugating enzyme E2 J1)
- TPM3 (tropomyosin 3)
- NSFL1C (NSFL1 cofactor)
- GLO1 (glyoxalase I)
- LAMB1 (laminin subunit beta 1)
- TERF2IP (TERF2 interacting protein)
- PTGES (prostaglandin E synthase)
- TAPBP (TAP binding protein)
- SYNJ2BP (synaptojanin 2 binding protein)
- CETN3 (centrin 3)
- UBE2A (ubiquitin conjugating enzyme E2 A)
- LGALS3BP (galectin 3 binding protein)
- BLOC1S3 (biogenesis of lysosomal organelles complex 1 subunit 3)
- SELENOF (selenoprotein F)
- TPM4 (tropomyosin 4)
- DHRS1 (dehydrogenase/reductase 1)
- KCTD17 (potassium channel tetramerization domain containing 17)
- HEBP2 (heme binding protein 2)
- SMIM12 (small integral membrane protein 12)
- OTUB1 (OTU deubiquitinase, ubiquitin aldehyde binding 1)
- LRP6 (LDL receptor related protein 6)
- CAPNS1 (calpain small subunit 1)
- PRDX3 (peroxiredoxin 3)
- GAREM1 (GRB2 associated regulator of MAPK1 subtype 1)
- C5orf22 (chromosome 5 open reading frame 22)
- RAD23A (RAD23 nucleotide excision repair protein A)
- ATP5PD (ATP synthase peripheral stalk subunit d)
- HSPE1 (heat shock protein family E (Hsp10) member 1)
- ZNF428 (zinc finger protein 428)
- WNT16 (Wnt family member 16)
- BAD (BCL2 associated agonist of cell death)
- MYH15 (myosin heavy chain 15)
- ANTKMT (adenine nucleotide translocase lysine methyltransferase)
- DYNLRB1 (dynein light chain roadblock-type 1)

Gene list: CHEMBL513147
Link: https://pubchem.ncbi.nlm.nih.gov/compound/25195294
